Set: BRD-K90259198_-666_A375_6.0_h_10.0_um
Species: Homo sapiens
Database: Harmonizome dataset LINCS L1000 CMAP Signatures of Differentially Expressed Genes for Small Molecules
Set type: small molecule perturbation
Association: gene-small molecule associations by differential expression of gene following small molecule perturbation
Measurement: gene expression by L1000 assay

Increased expression (48):
- HSPA4 (heat shock protein family A (Hsp70) member 4)
- RTN2 (reticulon 2)
- FTH1 (ferritin heavy chain 1)
- SNX13 (sorting nexin 13)
- JCHAIN (joining chain of multimeric IgA and IgM)
- PDE2A (phosphodiesterase 2A)
- MYBL1 (MYB proto-oncogene like 1)
- ARG2 (arginase 2)
- AZGP1 (alpha-2-glycoprotein 1, zinc-binding)
- HHEX (hematopoietically expressed homeobox)
- GMPR (guanosine monophosphate reductase)
- CD40 (CD40 molecule)
- ADRB2 (adrenoceptor beta 2)
- CITED2 (Cbp/p300 interacting transactivator with ED-rich tail 2)
- ADAMDEC1 (ADAM like decysin 1)
- TMEM123 (transmembrane protein 123)
- TMSB15A (thymosin beta 15A)
- EPAS1 (endothelial PAS domain protein 1)
- CXCL11 (C-X-C motif chemokine ligand 11)
- ANPEP (alanyl aminopeptidase, membrane)
- NIBAN1 (niban apoptosis regulator 1)
- BMP4 (bone morphogenetic protein 4)
- MAN1A1 (mannosidase alpha class 1A member 1)
- ADAM9 (ADAM metallopeptidase domain 9)
- BID (BH3 interacting domain death agonist)
- FRY (FRY microtubule binding protein)
- PECAM1 (platelet and endothelial cell adhesion molecule 1)
- LPAR6 (lysophosphatidic acid receptor 6)
- TSPAN12 (tetraspanin 12)
- PTGS1 (prostaglandin-endoperoxide synthase 1)
- CLIC2 (CLIC family member 2)
- BEX4 (brain expressed X-linked 4)
- IDO1 (indoleamine 2,3-dioxygenase 1)
- NT5E (5'-nucleotidase ecto)
- ST6GALNAC5 (ST6 N-acetylgalactosaminide alpha-2,6-sialyltransferase 5)
- SLC38A2 (solute carrier family 38 member 2)
- PLCB1 (phospholipase C beta 1)
- ADM (adrenomedullin)
- IL13RA1 (interleukin 13 receptor subunit alpha 1)
- TRIM2 (tripartite motif containing 2)
- CRABP2 (cellular retinoic acid binding protein 2)
- CASP10 (caspase 10)
- RTN1 (reticulon 1)
- FILIP1L (filamin A interacting protein 1 like)
- PDE4A (phosphodiesterase 4A)
- TESK1 (testis associated actin remodelling kinase 1)
- RAI14 (retinoic acid induced 14)
- SLC27A3 (solute carrier family 27 member 3)

Decreased expression (28):
PEBP1, S100B, 1060P11.3, YWHAE, SRPX, LY6D, RPS11, ZCCHC24, S100P, CD24, S100A2, ANK2, ANK3, FABP5, SPRR2B, CALML3, EIF5A, CRYAB, SERPINA3, GPRC5A, PRDX4, QDPR, KRT6B, DEFB1, DKK1,
TFF3, PPA1, MARCKS
